Gene set: estradiol-5238
Species: Homo sapiens
Database: Harmonizome dataset CMAP Signatures of Differentially Expressed Genes for Small Molecules
Set type: small molecule perturbation
Association: gene-small molecule associations by differential expression of gene following small molecule perturbation
Measurement: gene expression by microarray

Increased expression (100):
COL1A1, TCP11L1, FRK, HHAT, LRP12, TUBA3D, BORCS6, RUNDC3A, RAB6B, ZNF492, NOD1, CHD9, TUT4, SOCS6, DNAJA4, USP2, MED9, SNX13, RAPGEFL1, MYBL1, KCNK5, MAPK8IP3, UCN, TNPO2, CLCN7,
IL18, FAM30A, SNTG1, ANP32A, CD83, SYBU, SERPINB9, PEX11A, DOCK6, ZMAT4, SRSF7, PHKA2, EGR3, KCNJ15, HLA-DRB6, FCMR, JAK2, SH3GL3, LRRC20, GAP43, AKAP8L, SAMD9, GPR137, FGF16, TMEM8B,
SEMA3B, KPNA5, THBS1, GSPT1, PIM2, RUSC2, EIF5A2, NME5, SEMA3F, FLJ42627, SNAPC2, ARHGEF11, ABCA7, SDC3, APC, WDR62, TRBC1, BGLAP, PTHLH, PTGS1, MEAK7, MYL4, PSG9, UBE2D4, MMP12,
CD8A, PAX2, CBFA2T2, NPY5R, ROBO3, ACAN, ECE1, DLC1, SRSF1, ADCY9, WHRN, ITGB5, PGR, PRSS22, AHCYL2, AKR1C1, ASPH, HEG1, ARC, PI4K2A, AGFG1, PLCB1, SPRR2B, FHL1, UTS2

Decreased expression (99):
ACAD10, ACSF2, ALPK1, ARPIN, B3GALT4, BFSP1, BLNK, BMP4, BRINP2, CCZ1B, CDKL3, CHKB, CPSF7, CPTP, CUL9, CYP1A1, CYP26A1, DTX4, EFNA1, EFNA3, ENTPD5, EPB41L5, ERN2, EXD3, FAM204A,
FRAT1, FSD1, GINS4, GRPR, GSTT4, GTF3C5, GUSBP3, H2AC14, HDAC5, HOXA4, HOXC13, HSD17B11, ID3, IFIT1, IPO8, IRF6, ITGA3, JHY, KCTD7, KDM5C, KIF13B, KLC2, KLF7, LARP6, LINC00339,
MRPS18C, MTRF1, NAA80, NDE1, NOL12, NPIPB15, OPA3, PADI1, PDE8B, POLR1HASP, POPDC3, PPP1R9A, PPP2R3B, PRR14L, QPCT, RAD54L2, RFTN1, RPL13P5, SHARPIN, SKI, SLC22A14, SLC6A8, SLIT2, SMR3A, STAG3L1,
STON1, SUN2, SUZ12P1, TAB1, TBX19, TEP1, TMEM212, TWSG1, VPS33A, WDR76, XRCC1, ZBTB44, ZBTB48, ZDHHC11, ZNF205, ZNF329, ZNF350, ZNF394, ZNF446, ZNF480, ZNF532, ZNF652, ZNF747, ZNF750
